# PLA2G4A

Organism: Homo sapiens
Source: Harmonizome dataset LINCS L1000 CMAP CRISPR Knockout Consensus Signatures
Set type: gene perturbation
Association: gene-gene associations by differential expression of gene A following perturbation of gene B
Measurement: gene expression by L1000 assay

phospholipase A2, group IVA (cytosolic, calcium-dependent). This gene encodes a member of the cytosolic phospholipase A2 group IV family. The enzyme catalyzes the hydrolysis of membrane phospholipids to release arachidonic acid which is subsequently metabolized into eicosanoids. Eicosanoids, including prostaglandins and leukotrienes, are lipid-based cellular hormones that regulate hemodynamics, inflammatory responses, and other intracellular pathways. The hydrolysis reaction also produces lysophospholipids that are converted into platelet-activating factor. The enzyme is activated by increased intracellular Ca(2+) levels and phosphorylation, resulting in its translocation from the cytosol and nucleus to perinuclear membrane vesicles. [provided by RefSeq, Jul 2008] (NCBI Entrez Gene Database, 5321)

Increased expression (249):
CXCL2, LCN2, CHAC1, DNAJA3, GULP1, ID2, LAMP5, FABP5, BEX3, NOTCH1, ASS1, MEST, MFAP4, CHKB, NXN, FRZB, DYNLL1, GATA2, ELN, CYP4B1, AURKB, PLEKHM1, GATA6, ADH1B, TXNDC9,
MAGEA3, MSMB, TMSB15A, TCEAL9, ADIRF, PPP1R3C, ARG2, MAF, ENC1, UAP1, SLIT2, REXO2, H2BC12, DACH1, ADGRF5, BGN, PLK2, EMP1, KDM3A, KCNN2, ASNS, MAGEA12, BEX4, ANOS1, HPGD,
NFATC3, STEAP1, COL11A1, RPS4Y1, NKX3-1, BNIP3, H2AX, NUSAP1, LIMCH1, PTGER4, MAGEA4, DEPTOR, FN1, NR2F6, FBLN5, TRIM36, MAMLD1, LUM, SPRY1, PAK1IP1, GLO1, BST2, ABHD3, CLIC5, SPON2,
MNAT1, TRIB3, KAZN, CTH, RBM3, PCLAF, UPP1, ADGRG6, CTSD, SMAD7, LSM5, AEBP1, PHACTR2, GNAS, TCF21, NDNF, TBX3, SF3B5, LGR5, SST, AMIGO2, CHORDC1, PLS3, CKM, NUP85,
TRIM2, TCIM, SPINK2, CCDC86, SIRT1, OLFM4, RHOBTB3, TUBB6, MAGOH, TSPAN13, EGFL6, FAM111A, EIF1AX, IMPA1, DSTN, PHYH, MXRA7, DOCK4, RPA2, FBLN1, EMX2, HPGDS, MB, CSK, JUNB,
COBLL1, HECA, H1-2, JMJD6, HERC6, TNNC1, SLC35F2, IER2, PLBD1, SCAND1, SEH1L, PSMF1, WTAP, ST6GALNAC5, TNNC2, MOXD1, TBX2, CTNND1, NEAT1, ABCA8, LYPLA1, GREM2, GADD45A, CRIP2, IGF2BP3,
PSG5, SLC25A6, IQGAP2, CCNE2, CCND2, SIX1, HSPA1A, KCTD5, COX7A1, CAST, TNNI1, ADGRL2, ADRB2, TMEM100, TIMM17B, PMP22, ITGA8, SPINK4, H2BC5, GPRC5A, C7, CRISP3, MX1, SLCO4A1, NDFIP1,
CD320, MEX3D, EFEMP1, TIMP3, SMAD6, SLN, SFRP4, NOP10, MMP2, ADRA2A, HSF2, COX17, GLRX2, VGLL4, SLC25A13, ARHGEF3, BUD31, OTULINL, IL11RA, POLR3K, PHLDA1, S100A11, TMPO, TAX1BP3, RCAN2,
CDK11A, CRIP1, H2AC8, HK2, SNRPB, DNAJB1, CRYM, PDGFRA, ATP5MG, EXPH5, CCK, SLIT1, CXCL3, GALE, BTG3, TTN, SEM1, ZFPM2, BCOR, ABCF3, KLK3, DDX60, THAP11, DCN, SERPINB8,
TPST2, UBA1, LRRC15, UXT, EHF, RXRA, FBXL14, SSX1, NSFL1C, HOXB13, RREB1, HSPB7, DACT1, G3BP1, ID1, TSC22D2, HOPX, NEDD9, GCHFR, TMEM204, ALDH1A3, LYPD1, CHRNA1, ELOB

Decreased expression (248):
AKR1C2, GRB7, AREG, KYNU, EREG, NTS, AKR1C1, HAL, SERPINA1, GRB14, RCAN1, SELENOP, COL4A5, SLC1A1, CASP2, AKR1C3, TPBG, TNC, ERAP2, CA12, NLGN4X, PROM1, MMP7, NTRK2, SFRP1,
TARBP1, AKR1B10, SPARC, RNF167, ZBTB18, TMEM45A, APOD, TFF1, PTHLH, KCNJ15, SORL1, LGALS3BP, CHN1, SCGB2A2, TTC3, RAB25, OPN3, INAVA, AQP1, BCL2A1, PDHX, TNFAIP6, GSDME, GATM, GATA3,
HMGCR, AOC1, CPVL, NOVA1, ANPEP, S100A7, ASXL2, GRIA2, RNASET2, EIF5A, PLEK, DST, TIMP4, SLC27A3, SLC5A6, WNT5A, AMZ2, ARG1, TREM1, HLA-DRA, ADCY1, CST3, IGSF3, CST7, UBR5,
RAI14, IDE, TLK2, FGB, BTG1, KRT17, TMEM176A, GLIPR1, CIAPIN1, MAP2K6, ST3GAL6, ZMYND8, TSPAN7, HSD11B1, KRT14, CCL4, TLR2, IGFBP5, MNDA, TFF3, DENND2D, NQO1, NPIPB3, PAN2, ZBTB16,
ATP2B4, LYRM1, KRT23, HCK, HOMER1, MAN1A1, DKFZP586I1420, DDR2, FXYD2, COL4A6, DCBLD2, GLUL, DRAM1, IVNS1ABP, MMP12, GNA13, LEPROT, AUTS2, GLDC, TRIM29, PDE4B, PCCA, OXTR, PGAM1, AP1G2,
SH3BGRL, DIRAS3, LGALS3, TFPI, ARAP2, ACSL1, ABCC3, COCH, F3, TBC1D9, DSC2, PAK6, TNIK, GPM6B, CEL, CANX, NBN, CCL18, IL17RB, C14orf132, ASPH, SYT1, PIPOX, GBP2, RBM34,
KIF14, NRN1, GRB10, WFDC2, SCCPDH, SLC7A7, DNTT, UGDH, COBL, LYST, MDM2, RORA, PLOD2, LAD1, LPP, SNX13, TMEM164, NCKAP1L, MCF2L, CYRIA, DDX11, ITIH2, CD86, MARCKS, BLTP2,
FABP7, PGAP3, SCGB1D2, NCF2, ZYX, DBN1, IGFBP1, HLA-DRB1, PLLP, OGDHL, SLC9D1, TNFRSF10B, IRX5, KANK1, KRT7, RIPK2, STOM, PTPRK, ETFB, SDC2, REL, FBXW7, BAMBI, RUFY2, SORBS1,
PPP1R1A, ZNF273, FGR, NFKBIA, DMAC2L, DIAPH2, NPC2, KRT19, GFPT2, NOL4, FLOT2, PPT1, EIF2S3, LONP2, LORICRIN, FTO, ALDH5A1, CYP26A1, REV3L, PELI2, FUT8, OLFM1, CHD9, LINC00623, GAP43,
POU4F1, PAX5, CRELD2, EPS8, CD27, PPP2R5A, ARL3, MKRN1, LILRA2, CYBB, RARRES1, C1QTNF3, TFPI2, NR1H3, UGT2B28, ATP2B1, CAPRIN1, GRINA, GNAQ, RALB, IL15, PSPC1, LRRFIP1

Link: https://ncbi.nlm.nih.gov/gene/5321
